# Phagocytosis genes in U-937

Organism: Homo sapiens
Source: BioGRID ORCS
Library: Bassik Human CRISPR Knockout Library (CRISPRn, knockout, Cas9)
Format: Pool, phenotype screen
Genes scored: 20503
Analysis: CasTLE
Hit criterion: Score.1 (CasTLE Score) >= 20.7
Study: Haney MS (2018), PMID 30397336

Authors exposed cells to complement sheep red blood cells (CompRBC) conjugated with IgG and conjugated to magnetic 30 nm diameter iron oxide nanoparticles then used magnetic selection and sequencing to identify cells where particle uptake (phagocytosis) was affected.|gRNAs with positive combo effects are enriched in the magnetically bound fraction and represent genes that are necessary for efficient phagocytosis. gRNAs with negative combo effects are depleted in the magnetically bound fraction and represent genes that inhibit phagocytosis.

Hits (171):
- ICAM1: CasTLE Score 230
- NCKAP1L: CasTLE Score 230
- PRKCD: CasTLE Score 187
- MAPK1: CasTLE Score 183
- ABI1: CasTLE Score 166
- RASA2 (RAS p21 protein activator 2): CasTLE Score 141
- DOCK2: CasTLE Score 135
- GNE: CasTLE Score 115
- BRK1: CasTLE Score 105
- CCNC: CasTLE Score 100
- NANS: CasTLE Score 96
- KCTD5: CasTLE Score 80.8
- CREBBP (CREB binding lysine acetyltransferase): CasTLE Score 80.8
- SLC35A2 (solute carrier family 35 member A2): CasTLE Score 80.2
- CMAS: CasTLE Score 77.1
- LZTR1: CasTLE Score 76.6
- FBXO11: CasTLE Score 72.1
- PTPN7: CasTLE Score 71.3
- FNDC3B: CasTLE Score 64.4
- PRKCB: CasTLE Score 63.7
- CYFIP1 (cytoplasmic FMR1 interacting protein 1): CasTLE Score 63.2
- SHOC2: CasTLE Score 63
- NPRL2: CasTLE Score 61.6
- KAT6A: CasTLE Score 60.4
- TMEM165: CasTLE Score 59.1
- SLC35A1: CasTLE Score 58.5
- TSC2 (TSC complex subunit 2): CasTLE Score 56.4
- NF1: CasTLE Score 54
- TM9SF3: CasTLE Score 52.7
- PIK3R5: CasTLE Score 51.8
- AHSA1: CasTLE Score 51.8
- JUNB: CasTLE Score 51.8
- ZDHHC5: CasTLE Score 51.7
- AMBRA1: CasTLE Score 51.6
- DEPDC5: CasTLE Score 49.7
- SGMS1: CasTLE Score 49.3
- TSC1: CasTLE Score 48.9
- GET4: CasTLE Score 47.8
- CYRIB: CasTLE Score 47.5
- ZMYND8: CasTLE Score 47.1
- ABCD4: CasTLE Score 46.4
- SPTLC2: CasTLE Score 44.9
- ELOVL1: CasTLE Score 44.4
- TLN1: CasTLE Score 44.2
- SEPHS1: CasTLE Score 43.9
- PTPA: CasTLE Score 43.4
- RAC1: CasTLE Score 42.8
- NPRL3: CasTLE Score 40.9
- MBNL1 (muscleblind like splicing regulator 1): CasTLE Score 40.2
- PPP6R1: CasTLE Score 39
- SPTSSA: CasTLE Score 38.9
- MGAT1: CasTLE Score 38.9
- E2F3: CasTLE Score 38.1
- MLLT1: CasTLE Score 37.4
- PRKD2 (protein kinase D2): CasTLE Score 37.1
- SPRED2: CasTLE Score 36.9
- MOCS3 (molybdenum cofactor synthesis 3): CasTLE Score 36.6
- SUCNR1 (succinate receptor 1): CasTLE Score 36.6
- TBC1D3C: CasTLE Score 36
- TADA2A: CasTLE Score 36
- SRM: CasTLE Score 35.9
- E2F8: CasTLE Score 35.8
- ATP2C1: CasTLE Score 35
- MORF4L2: CasTLE Score 35
- GALE: CasTLE Score 34.9
- CERS2: CasTLE Score 34.8
- MSN (moesin): CasTLE Score 34.6
- RIT1: CasTLE Score 34.2
- EZH1: CasTLE Score 33.9
- DET1: CasTLE Score 33.8
- SP2 (Sp2 transcription factor): CasTLE Score 33.7
- ERP44: CasTLE Score 33.2
- MEN1: CasTLE Score 32.5
- ARPC4-TTLL3: CasTLE Score 32.3
- SRSF6: CasTLE Score 31.9
- RBBP4: CasTLE Score 31.7
- SASH3: CasTLE Score 31.7
- PLEK: CasTLE Score 31.7
- DYRK1A: CasTLE Score 31.5
- RPS6KA3: CasTLE Score 31.5
- HAPSTR1: CasTLE Score 31
- MTR: CasTLE Score 30.8
- COG5 (component of oligomeric golgi complex 5): CasTLE Score 30.7
- SAMD7: CasTLE Score 29.9
- ARAF: CasTLE Score 29.8
- BHLHE40: CasTLE Score 29.2
- LAMTOR2: CasTLE Score 28.9
- WASF2: CasTLE Score 28.9
- GNPNAT1: CasTLE Score 28.7
- MAN1A2: CasTLE Score 28.5
- COG6 (component of oligomeric golgi complex 6): CasTLE Score 27.9
- ZBTB2: CasTLE Score 27.8
- YPEL5: CasTLE Score 27.8
- KAT7 (lysine acetyltransferase 7): CasTLE Score 27.5
- E2F4: CasTLE Score 27.1
- POLD3: CasTLE Score 26.9
- GTF2B (general transcription factor IIB): CasTLE Score 26.6
- UNC50: CasTLE Score 26.5
- H2AC19: CasTLE Score 26.5
- UBE2Q2P16: CasTLE Score 26.4
- FAM3C: CasTLE Score 26.3
- B4GALT7: CasTLE Score 26.3
- COG7 (component of oligomeric golgi complex 7): CasTLE Score 26.3
- CDK2: CasTLE Score 26.2
- CBL: CasTLE Score 26.2
- DNA2: CasTLE Score 26.2
- TRAM2: CasTLE Score 25.9
- WDR3: CasTLE Score 25.9
- USP14: CasTLE Score 25.8
- B4GALT5: CasTLE Score 25.8
- COP1: CasTLE Score 25.6
- LA16C-431H6.6: CasTLE Score 25.6
- SETD1B: CasTLE Score 25.4
- STT3B: CasTLE Score 25.4
- LRRC8A: CasTLE Score 25.1
- KDM1B: CasTLE Score 25.1
- OGA: CasTLE Score 24.8
- TSEN15: CasTLE Score 24.6
- BRPF1: CasTLE Score 24.5
- GPBAR1: CasTLE Score 24.5
- SNRNP25: CasTLE Score 24.5
- MDN1: CasTLE Score 24.5
- SLC25A22: CasTLE Score 24.3
- UQCC3 (ubiquinol-cytochrome c reductase complex assembly factor 3): CasTLE Score 24.3
- UXS1: CasTLE Score 24.3
- STK40 (serine/threonine kinase 40): CasTLE Score 24.2
- CASZ1: CasTLE Score 23.9
- SND1: CasTLE Score 23.9
- HNRNPF: CasTLE Score 23.9
- GFI1: CasTLE Score 23.7
- BRI3: CasTLE Score 23.7
- HNRNPC (heterogeneous nuclear ribonucleoprotein C): CasTLE Score 23.5
- BIRC6: CasTLE Score 23.4
- THRAP3: CasTLE Score 23.4
- RAF1: CasTLE Score 23.4
- STUB1: CasTLE Score 23.3
- USP22: CasTLE Score 23.3
- TFAM: CasTLE Score 23.1
- ARL4A: CasTLE Score 22.7
- MMACHC: CasTLE Score 22.6
- FOXP4: CasTLE Score 22.6
- CNBP: CasTLE Score 22.5
- PRKRA: CasTLE Score 22.5
- KLF16 (KLF transcription factor 16): CasTLE Score 22.4
- ITFG2: CasTLE Score 22.3
- SLC25A44 (solute carrier family 25 member 44): CasTLE Score 22.2
- CR769776.1: CasTLE Score 22.2
- CTSE: CasTLE Score 22.2
- ATAD1: CasTLE Score 22.2
- AGFG1: CasTLE Score 22.1
- MYEF2: CasTLE Score 21.9
- BIN2 (bridging integrator 2): CasTLE Score 21.9
- TENT4B: CasTLE Score 21.9
- XPO7: CasTLE Score 21.8
- EHD3: CasTLE Score 21.8
- ALG5: CasTLE Score 21.7
- RCOR1 (REST corepressor 1): CasTLE Score 21.6
- TNPO1: CasTLE Score 21.5
- CARM1 (coactivator associated arginine methyltransferase 1): CasTLE Score 21.5
- POU5F1 (POU class 5 homeobox 1): CasTLE Score 21.4
- DPH1: CasTLE Score 21.4
- FERMT3: CasTLE Score 21.3
- MANBAL: CasTLE Score 21.2
- KIN: CasTLE Score 21.2
- SH2B3: CasTLE Score 21.2
- HNRNPR: CasTLE Score 21.1
- UBE2L3 (ubiquitin conjugating enzyme E2 L3): CasTLE Score 20.9
- PSMD1: CasTLE Score 20.9
- ANAPC7: CasTLE Score 20.8
- OR1S1: CasTLE Score 20.8
- KICS2: CasTLE Score 20.7

Cells: U-937 (Lymphoma Cell Line)
Setup: Timecourse, 5 Days
Phenotype: phagocytosis
